Minodronic acid_HCT15
Homo sapiens, Harmonizome dataset Tahoe Therapeutics Tahoe 100M Perturbation Atlas

Minodronic acid perturbation in HCT15 cell line (Tahoe Therapeutics)

Set type: drug perturbation
Association: gene-drug perturbation associations by differential expression of gene following drug perturbation
Measurement: gene expression by RNA-seq

Increased expression (100):
- MYH9 (myosin heavy chain 9)
- AHNAK (AHNAK nucleoprotein)
- PLEC (plectin)
- KRT18 (keratin 18)
- DSCAM (DS cell adhesion molecule)
- HNRNPH1 (heterogeneous nuclear ribonucleoprotein H1)
- LOC112694756 (uncharaterized LOC112694756)
- HNRNPA2B1 (heterogeneous nuclear ribonucleoprotein A2/B1)
- EZR (ezrin)
- PRELID2 (PRELI domain containing 2)
- KRT8 (keratin 8)
- SPTBN1 (spectrin beta, non-erythrocytic 1)
- NUMA1 (nuclear mitotic apparatus protein 1)
- H1-4 (H1.4 linker histone, cluster member)
- TPT1 (tumor protein, translationally-controlled 1)
- SMYD3 (SET and MYND domain containing 3)
- SPTAN1 (spectrin alpha, non-erythrocytic 1)
- PPP1R15A (protein phosphatase 1 regulatory subunit 15A)
- DDX5 (DEAD-box helicase 5)
- RPL3 (ribosomal protein L3)
- MACF1 (microtubule actin crosslinking factor 1)
- CTNND1 (catenin delta 1)
- YWHAE (tyrosine 3-monooxygenase/tryptophan 5-monooxygenase activation protein epsilon)
- SDC4 (syndecan 4)
- HSPA8 (heat shock protein family A (Hsp70) member 8)
- EEF1A1 (eukaryotic translation elongation factor 1 alpha 1)
- SEPTIN9 (septin 9)
- TENM3 (teneurin transmembrane protein 3)
- AGAP1 (ArfGAP with GTPase domain, ankyrin repeat and PH domain 1)
- APP (amyloid beta precursor protein)
- HNRNPU (heterogeneous nuclear ribonucleoprotein U)
- ITGA2 (integrin subunit alpha 2)
- DYNC1H1 (dynein cytoplasmic 1 heavy chain 1)
- EEF2 (eukaryotic translation elongation factor 2)
- SFTPA2 (surfactant protein A2)
- TMSB10 (thymosin beta 10)
- MCL1 (MCL1 apoptosis regulator, BCL2 family member)
- FHIT (fragile histidine triad diadenosine triphosphatase)
- FLNA (filamin A)
- EIF3A (eukaryotic translation initiation factor 3 subunit A)
- MPRIP (myosin phosphatase Rho interacting protein)
- ASPH (aspartate beta-hydroxylase)
- NONO (non-POU domain containing octamer binding)
- RPS3 (ribosomal protein S3)
- APLP2 (amyloid beta precursor like protein 2)
- SERPINB1 (serpin family B member 1)
- DOCK5 (dedicator of cytokinesis 5)
- TJP1 (tight junction protein 1)
- UBR4 (ubiquitin protein ligase E3 component n-recognin 4)
- JUN (Jun proto-oncogene, AP-1 transcription factor subunit)
- IMMP2L (inner mitochondrial membrane peptidase subunit 2)
- VCL (vinculin)
- WNK1 (WNK lysine deficient protein kinase 1)
- RBBP6 (RB binding protein 6, ubiquitin ligase)
- CRIM1 (cysteine rich transmembrane BMP regulator 1)
- RPL35 (ribosomal protein L35)
- RNF213 (ring finger protein 213)
- HYOU1 (hypoxia up-regulated 1)
- SUMF1 (sulfatase modifying factor 1)
- AFDN (afadin, adherens junction formation factor)
- RRM2 (ribonucleotide reductase regulatory subunit M2)
- HNRNPA1 (heterogeneous nuclear ribonucleoprotein A1)
- OGA (O-GlcNAcase)
- RPS12 (ribosomal protein S12)
- PRRC2B (proline rich coiled-coil 2B)
- H1-2 (H1.2 linker histone, cluster member)
- KLC1 (kinesin light chain 1)
- CTNNA1 (catenin alpha 1)
- FLNB (filamin B)
- GALNT2 (polypeptide N-acetylgalactosaminyltransferase 2)
- CALM2 (calmodulin 2)
- ATF3 (activating transcription factor 3)
- PLAUR (plasminogen activator, urokinase receptor)
- UTRN (utrophin)
- DOCK1 (dedicator of cytokinesis 1)
- YWHAZ (tyrosine 3-monooxygenase/tryptophan 5-monooxygenase activation protein zeta)
- MYL6 (myosin light chain 6)
- RPL13A (ribosomal protein L13a)
- SSH2 (slingshot protein phosphatase 2)
- ATXN1 (ataxin 1)
- WWC2 (WW and C2 domain containing 2)
- CTTN (cortactin)
- CALR (calreticulin)
- MACROD2 (mono-ADP ribosylhydrolase 2)
- HUWE1 (HECT, UBA and WWE domain containing E3 ubiquitin protein ligase 1)
- PATJ (PATJ crumbs cell polarity complex component)
- DST (dystonin)
- HLA-B (major histocompatibility complex, class I, B)
- S100A10 (S100 calcium binding protein A10)
- LRBA (LPS responsive beige-like anchor protein)
- SHB (SH2 domain containing adaptor protein B)
- GOLGA3 (golgin A3)
- HDLBP (high density lipoprotein binding protein)
- POLR2A (RNA polymerase II subunit A)
- TRAPPC9 (trafficking protein particle complex subunit 9)
- ZFAND3 (zinc finger AN1-type containing 3)
- ZSWIM6 (zinc finger SWIM-type containing 6)
- EHMT1 (euchromatic histone lysine methyltransferase 1)
- RPL6 (ribosomal protein L6)
- PARD3B (par-3 family cell polarity regulator beta)

Decreased expression (100):
HSP90AA1 P4HB NDRG1 ERO1A GOLGA4 HSPD1 RBPJ HMGA1 TOP2A PTMA HSP90AB1 FTH1 PABPC1 HSPA5 TUBA1B SRP54 PCBP2 RPL35A POTEF ZCCHC7 KPNB1 SLC2A3 UBA6 GARS1 WDR45B
ERRFI1 HSPA9 NUP58 FHIP1A RNMT P4HA1 IARS1 GPRC5A PHLDA1 DIAPH3 WASF2 KMT2E PIK3C2A SEC24A LDHB MYADM RPL5 PFN1 FTL HLA-A ZNF292 TMEM123 LMAN1 CANX PAICS
SPDYA CBX3 CNOT2 BAZ2A RPLP0 TNKS SUCO PDIA3 SCARB1 TAPBP YBX1 RACK1 TTC3 PRKRIP1 CLDN7 MXI1 GNAS ACBD3 ENO1 SEC31A S100A6 SMC4 MKI67 RPS6 HERPUD1
BIRC6 PERP CACNB4 U2SURP HOXB9 COG6 PLP2 MTDH COPB2 MBNL2 SCFD1 ZNF395 RCOR1 PTEN RPS14 RPL27A SETD5 ATF4 CERT1 TAX1BP1 HILPDA ESYT2 RPL21 VEGFA WDR43
